# CPC005 VCAP 24H-u-54494a-10.0

Organism: Homo sapiens
Source: Enrichr library LINCS L1000 Chem Pert
Set type: genes differentially expressed after treatment with a drug or compound
Resource: https://clue.io/

Up-regulated or higher (9):
CRB1, CAPRIN2, CREBBP, ARL6IP1, CREBZF, CDC42EP1, ATP6V0C, CIB2, ECD

Down-regulated or lower (23):
- POU3F2 (POU class 3 homeobox 2)
- ABAT (4-aminobutyrate aminotransferase)
- GRK6 (G protein-coupled receptor kinase 6)
- ACO2 (aconitase 2)
- NOS2 (nitric oxide synthase 2)
- IFNW1 (interferon omega 1)
- ASAP2 (ArfGAP with SH3 domain, ankyrin repeat and PH domain 2)
- LDB3 (LIM domain binding 3)
- ID4 (inhibitor of DNA binding 4)
- HTR3A (5-hydroxytryptamine receptor 3A)
- DDX4 (DEAD-box helicase 4)
- TGFBR2 (transforming growth factor beta receptor 2)
- AKIRIN2-AS1
- AKT1 (AKT serine/threonine kinase 1)
- ITGB4 (integrin subunit beta 4)
- DENR (density regulated re-initiation and release factor)
- COPZ1 (coat protein complex I subunit zeta 1)
- L1CAM (L1 cell adhesion molecule)
- CGREF1 (cell growth regulator with EF-hand domain 1)
- ITCH (itchy E3 ubiquitin protein ligase)
- ATP2B1 (ATPase plasma membrane Ca2+ transporting 1)
- IL1R1 (interleukin 1 receptor type 1)
- TRPM3 (transient receptor potential cation channel subfamily M member 3)
